Set: MGS521 Human male vast lat day4 after resistance exercise at days 2 and 3 v baseline day1 GSE45426
Species: Homo sapiens
Database: Enrichr library SysMyo Muscle Gene Sets
Study: GSE45426
Set type: genes differentially expressed in disease samples or models against controls
Resource: http://sys-myo.rhcloud.com/

Up-regulated or higher (206):
APBB1IP GRN LGALS3BP CTSS TKT SPP1 LGMN CDX4 AIF1 S100A16 SLC39A11 CHPF2 NMI TMT1B CAP1 ANXA4 LY96 ALDH18A1 S100A11 CSF1R BASP1 KIF1A LOXL1 RCN3 ARPC5
TMEM150B MPEG1 FOLR2 GGH SRPX UVSSA IFIT2 OLFML3 ARC CYFIP1 NPL ARSL LIPA NMRK2 MXRA5 TTYH3 VSIG4 KDELR3 PLA2G2A SHTN1 CATSPER3 PLTP LOXL2 PCK2 HMOX1
COL1A1 GALNT10 LINC01119 F13A1 HSD3B7 S100A9 CD53 COL6A3 RP11-76C10.6 TUBA1A FN1 RARA-AS1 TES FCER1G TCTN2 S100A10 ITGAM PTAFR SIGLEC1 CA5A SHISA5 PPT1 DPEP2 TBXAS1 ANXA2
CD248 MS4A6A CCND3 COL5A1 CXCR4 CCL18 ALOX5 PLEK CDK5 RP11-356K23.1 VCAN DRAM1 NPC2 FBN1 CCDC80 CCL2 TUBA1B TMEM53 TP53I3 RPL22L1 NICOL1 CDCA4 PCOLCE MYD88 COL4A2
C2CD2 PLBD1 CYP1B1 RIMS3 IRF8 GPX8 PRR32 COLGALT1 SH3BGRL3 ELN EFEMP1 NECAP2 ELK3 ALG3 ADAP2 RAB31 ZFHX2 EME1 RNASE6 EMILIN2 IFI6 VMP1 EMP1 GLMP RP1-302G2.5
COL3A1 CYTH4 GLIPR2 FCN1 COL5A2 ARL4C ELOVL1 SLC12A7 C1R EGR1 DUSP23 NXF5 MYO1F THEMIS2 SAT1 OSTC COL1A2 MICAL1 LAPTM5 URB1 GNAO1-AS1 DMXL2 CD300A ARPC1B PTPN6
CD63 PSMB8 CD14 CD163 LPXN TMSB10 IDI2-AS1 DHRS9 PPIB ARHGAP1 TIMP1 TBX2 SH3PXD2B PXDN PLOD3 CCR1 GPR137B LITAF CD4 CYBC1 FAM20A CST4 NCAPH COL4A1 MX2
TEX22 SRPX2 CST6 TNFSF13B LCP1 SIGLEC9 IQGAP1 SRGN EMP3 EXT2 CTHRC1 CASP5 GLIPR1 ISG15 RPL10L STING1 TMIGD3 PRDM14 LINC00293 ORMDL2 CORO1B CLIC1 HCLS1 RP11-686D22.8 CXCL10
ARRB2 VIM IL2RG CTSB RGL1 ECM1
